# MCF7 AICAR 1ΜM 24H

Organism: Homo sapiens
Source: Enrichr library Sciplex Drug Perturbation Signatures 2025
Set type: genes differentially expressed after treatment with a drug or compound
Resource: https://jaspar.elixir.no/

Up-regulated or higher (496):
GATA3, ARHGAP32, SLC25A5, LOC112694756, PPP3CA, SLC38A2, HSPH1, GNAS, ZFHX3, TPI1, GPRC5A, PSMC4, DDX27, FARP1, EIF4G1, KIDINS220, EEF2, PHF20, CELF1, TPX2, GNB5, CBX5, MKI67, ZKSCAN1, FASN,
PAPSS2, SRGAP1, RPLP0, GAS2L3, RPL8, TOP2B, RPS8, CUX1, WAPL, RALA, CCT4, PPP3CB, TATDN1, COPE, XBP1, ERBB4, CCND1, COG5, RANBP2, NUP62, ATP6V0D1, PRKAR1B, DPH6, ATMIN, RBPJ,
NEBL, KPNB1, NOP53, USP8, NELFCD, ARHGAP5, GAPDH, RPL35A, PA2G4, RPS17, AEBP2, YME1L1, PAWR, ZFP36L2, TUG1, AP1S1, CDV3, TMEM87B, SPDEF, JPT2, RACK1, RPS28, NR3C1, RAB11FIP1, TUBA1B,
TOP2A, RANBP9, BLTP2, UBTF, EEF1A2, PCBP2, EIF3A, EEF1A1, PURB, KARS1, BUD23, SHISA5, DSPP, RBM3, PUS7L, PRKAR1A, RPL11, MAPK1IP1L, PTMA, TNRC6C, TET2, H2AX, HP1BP3, ANP32A, METTL25,
PRR11, ADNP, RC3H1, DUT, MECOM, H2AZ2, CENPB, FUS, SBNO1, PAN3, SCRN1, CAMLG, PREX1, FTSJ3, SERF2, EIF3H, CADM1, RDX, PRDX1, ORAI2, EIF5AL1, PHGDH, PHF3, MARK4, CDC27,
ATP5F1E, ZDHHC24, RPS12, THOC2, ATP6V1G1, CALM2, BLVRB, NDUFS8, NEDD8, FDFT1, H3-3B, YBX3, RPL13A, TRPS1, UBL4A, PKIB, KIF2A, MPG, BRD2, NR2F2, MREG, NIPBL, EIF3E, DHCR7, CCT3,
PHIP, HSPB1, FOXO3, PALB2, SEMA3C, JAK1, DMWD, HIF1A, PFN1, NDUFAB1, MYL6, TLK1, MTREX, BOD1, SLC25A25, KAT6B, RABGAP1L, MRPS34, PEX26, PRPF4, SLC25A24, FTH1, ACTN1, PCNX1, RBM8A,
NONO, WDR41, RPS2, SNTB2, PSMD14, MYCBP2, SERINC3, SEC24B, SOS1, NSFL1C, TOB1, TRPC4AP, JAK2, HSP90AA1, DHFR, SFXN2, ARID2, ERCC1, FUT8, ZNF91, NAA25, HNRNPU, MDM2, TUBGCP3, APTX,
TUBB, UTP20, TRIM28, SPTSSB, GON4L, SCAMP2, DHX36, GREB1, DLG5, NPEPPS, TMEM64, CMTM8, USP12, NHERF1, HNRNPK, AKAP13, PTPN12, SF3B3, DYNLL2, TANC2, SARS2, ANKIB1, PIK3R1, TECPR2, VPS72,
SETD1B, NPM1, YY1, MRPS21, PFKP, OAZ1, SERBP1, CEP95, EIF5B, FIS1, DAAM1, CCNI, HSPA8, ZNF609, NME7, DEK, POLR1A, CAMSAP1, ZSWIM7, DCAF7, DSTYK, MYL12B, THRAP3, APOD, DAG1,
RPS20, VWA8, MED12, TK1, STC2, BCL2, PRMT3, POLR1D, SMC5, YBX1, FAM217B, APBB2, PLK2, ABHD2, ARTN, NRXN1, SLC38A1, MAVS, H1-10, LYRM2, PRPF40A, ALG8, PSMD12, TLN2, NRIP1,
POGK, PPDPF, USP42, PRRC2C, WDR33, AP2A2, CSNK1G1, SQLE, REV1, ITPR2, NRAS, SLK, TPT1, S100A11, ALDH3A2, TMBIM6, MLPH, CLDN3, INPP4B, ATF7IP2, MAP2K5, TTC3, ESYT1, SH3BP5, RMND1,
HMGN1, GLG1, CRKL, TMSB10, AKAP9, ITGB5, DDAH1, HIP1, RPS6, KDM5A, RAN, CHMP1A, SLC24A3, SULF2, OSBPL9, MRPL13, AMBRA1, KLC1, RPL15, PRKAR2A, MORC2, BDP1, TMEM33, RPS3, ARHGEF12,
HS2ST1, CDK19, KMT2E, RPL14, CCT5, EIF5, RMND5B, PBX3, EXOC6, MLLT6, TUBGCP2, CTTN, GPC6, PPP1R12A, DIP2C, ACTG1, CALM1, PTPRF, AP2S1, SYNE2, DNAJC5, EXOSC6, PAICS, SIL1, RPL36,
NCKAP5, KIF5B, TAOK1, RHOBTB3, SAMD1, XPO1, PRDX2, DDX6, EIF4B, SFXN1, ANKRD50, ATF5, AFAP1, AURKA, UBB, RPL18, GART, RPS6KB1, ERH, SIN3A, TNPO1, CYB561, ATXN1, ASPM, EPHA6,
SLC7A1, PABPC1, HMCN1, GTF3C3, RPL21, FLNB, NRBP1, RPL3, LARP4, MAP3K21, WASHC2C, CARNMT1, N4BP2, ENO1, PTPRK, ZXDC, UCP2, CENPE, MPP2, DICER1, MRPL30, TUBA1C, MMAB, ATXN7, NUCKS1,
RO60, DENND4A, ZNF217, MSH6, PTPN1, CEP192, KRT8, TBC1D9, TBX2, PHACTR2, HEATR6, PPP1R15B, RPL6, CAV1, NHP2, UGDH, ZC3H4, LRPPRC, ZDHHC17, SET, EPCAM, FRAS1, CNKSR3, PACSIN2, THSD4,
VEZF1, SOX4, RPS16, KRT19, RPL5, CBFA2T3, TAGLN2, PRRC2A, PGR, TULP4, SFSWAP, RPS24, LDLR, HDGF, ZRANB3, ARPC2, GNGT1, KMT2A, EDEM3, IER3, ARFGEF1, IL13RA1, RPL12, AFF4, MECP2,
PSMC5, RPL37A, XPO6, PHB1, MCM6, HSPA4, ECE1, RAB31, TANK, BPTF, SZRD1, RAB14, RPL7A, PSMD6, AP2M1, HEBP2, NT5C2, PTPN11, USP11, TP53, RHPN2, GOLGB1, ST3GAL2, EIF4G3, CSDE1,
YWHAB, KAT6A, POTEF, ITSN2, SLC38A9, RAB35, ESR1, RPS6KA3, SLC25A21, SEPTIN11, MCCC2, RPL27, MRTFA, DDHD1, ARF1, LDAH, EXOC4, TCERG1, RPL34, RNF167, HRNR

Down-regulated or lower (498):
SPATS2, GTF2I, WDHD1, RBM10, ATOSA, USP33, NR6A1, RPS14, TBL1XR1, SUCLG2, ARMC9, CLEC16A, RPS19, FBP1, SKIL, CTBP2, LYPD6B, SNX29, ZNF148, MORC3, RPS21, MELK, ACAP2, RAB11FIP3, PLEC,
PBRM1, SLC35D2, ZNF124, ARHGEF11, GALNT10, DHX15, VEZT, UBE2E2, AGAP1, XPO5, ANKRD13C, FBXL17, LCORL, CAMK2G, CLTC, NRCAM, MYO6, PSMD1, TUBD1, ZNF652, RASA2, WDR20, FAM13B, DCLK1, STK39,
DGCR2, RPL27A, SERPINH1, DEPDC1B, PDS5A, ABR, PERP, DNM2, PLEKHA5, TRERF1, TCAF1, PLEKHA6, MMS19, UBR5, IGF1R, KCTD1, SMG6, LIMS1, ST8SIA6, NDUFS1, MRTFB, NUP107, QSER1, NLK, LGALS3BP,
MTHFD1L, SNX24, DDX17, FNBP1, LGR4, COA1, ATAD2B, ORMDL2, BICDL1, FAM174B, LGALS3, USP3, PTPN3, YWHAE, CCNF, MPDU1, ZNF367, HECTD4, RAD51B, NUCB1, ATXN7L1, CNNM2, CYRIB, ENSA, ATP9A,
PARN, CAMK1D, PSMF1, ASAP1, ELP2, PICALM, PIK3CB, AUTS2, DCTN4, RTCB, CHD4, PARD6B, TPM3, FA2H, IQANK1, EZR, TRAK1, SUSD6, TAPBP, MBTD1, HAT1, TMEM245, TOP3A, DOCK6, MKLN1,
RASAL2, NUP210, CD81, SLC25A29, INVS, RAB28, TNRC18, PDXDC1, JTB, PATJ, CASK, ASPH, CTDSPL2, ST6GALNAC2, OCLN, TMOD3, LAPTM4A, SYTL2, AHNAK, TMTC2, KCMF1, GRN, NUMB, SUPT3H, RALGPS2,
STX5, AKAP10, BAZ1A, ENOSF1, RAPH1, DAGLB, HDAC2, RNASE12, GPBP1, TENT2, INTS6, DIS3L2, NFIB, GABPB1, METTL2A, SH3D19, SLC44A2, CEMIP2, PHACTR4, BSG, BIRC6, NEDD4, FLOT1, GPATCH8, RBPMS,
HLCS, CTSD, PPP2R3C, GATAD1, PTPN4, RUFY2, RNF115, DNAJC1, POMT1, PPM1D, CLINT1, LITAF, RAB22A, GNA12, UBAP2, EIF2AK2, FCHO2, PNPT1, EPS15L1, SLC2A1, MB21D2, FBXO34, TTF2, CSNK2A2, CARMIL1,
COL4A5, MAN1A1, CNOT4, MED13L, MUSK, RPLP1, MYH14, SLC22A23, SYT1, XYLT1, ARHGEF10L, SMYD3, SLC9A7, ADCY1, CRTC3, CNST, TRIM33, RC3H2, CHLSN, PHF12, TRIM37, RPL30, LRCH3, PBX1, SPTBN1,
WWOX, EIF4ENIF1, TFDP2, ANKS1B, SQSTM1, PTTG1IP, ALCAM, PPP4R1, SMAD3, FZR1, PIEZO1, CALR, PNKD, FOXP1, NMRAL1, PRKCSH, GSE1, N4BP2L2, LURAP1L, RCOR1, SPNS1, KIAA1671, BTRC, FANCA, EML4,
CELSR2, CORO1B, SCD, CCDC170, NSMCE2, RHEB, MYH9, MUC1, ZFAND3, PARD3, APPBP2, AK1, SENP5, TNK2, SUCO, LYPLA1, FBXO11, SKA2, TRIO, FMN1, MZT2B, TFF3, ITGAV, PALLD, HS3ST3A1,
PPM1E, JUP, LRRC58, ZSWIM6, DSCAM, JUN, POLH, MYO16, BMPR2, BRIP1, PPP2R5E, SMURF1, GINM1, CALCR, CDC42SE2, ATAD2, HM13, ORC4, VKORC1L1, AP1M2, ERCC8, GPHN, SCARB2, NCOR1, SLC7A5,
ADAR, SUZ12, RTN4RL1, AXIN1, BCAR3, FCHSD2, AHCYL2, GTF3C1, NECTIN2, NCOA3, PDE7A, SLC7A2, CDC42BPA, MACROD2, CHD8, KTN1, ASH1L, WIPF1, PIP5K1A, FNBP4, HECTD1, PDZRN3, GNAQ, RBM39, TXN2,
DMXL2, SYNGR2, PIK3CA, MASTL, HUWE1, HIVEP3, PRICKLE2, HSCB, SNRPB, D2HGDH, COX6C, NUDC, FHIT, RPS7, SPINT1, CAB39, SIK3, EIF2AK3, FTO, RALY, SEC16A, PARP14, QRICH1, PHC3, DTNA,
FOXK1, CLU, CCDC85C, UBE2H, ANKRD11, BRAF, BAG3, ZNF804B, KYNU, ZMYM2, RPLP2, GNA14, ARID4A, SEMA4D, RNF168, FBXW11, SMCHD1, CMC2, USP32, GNAI3, SLC39A11, MAP2K1, AKIRIN1, GOLPH3, LRP1B,
PCSK6, ABHD3, PCMT1, BRWD1, UBE3C, FXYD3, TMCC1, LIN54, RNASE3, TSPAN14, CHCHD3, PSEN1, ESRP1, ABHD11, BCAS4, MALRD1, USP34, ACTR2, RTN3, SCD5, CCDC91, TMEM150C, AP1S3, ZNF703, CSNK1A1,
PCED1B, SSBP2, PTEN, NCAM2, CCDC150, ATP2C2, EXT1, LARGE1, TMTC3, STAT1, SRSF10, GSTCD, FGD4, NAV1, CLIC4, TLK2, KHDC4, RPS29, GIGYF2, NFX1, PTRH2, EVL, CACUL1, SAMD12, STAM2,
KCNJ3, TOP1, SEC14L1, XRCC3, CUL3, CHMP4B, IDH2, CYBA, RAPGEF1, TFF1, TAF15, PAFAH1B1, RBBP5, CD151, MYO1D, NRG3, GLCCI1, ARB2A, UGGT2, ECPAS, WWTR1, ZZZ3, PISD, POLG2, ZMYND8,
CRK, SRSF4, FAM222B, DENND1A, BAZ2B, EML5, EPB41L5, UBAP2L, AFF1, PRKCE, PUM2, ZNF638, PPCDC, MGAT5, PPIB, CDC123, XPOT, COX4I1, RALGAPA1, ZNF251, STIL, CRYBG1, PPM1H, KYAT3, FBXL20,
CLASP1, LRP11, JARID2, RAB6A, RBBP7, LRCH1, ARID4B, CYB5B, NACC1, TAF7, TRIP11, SRPK2, HACD3, GTF2IRD1, APLP2, VMP1, CLSTN2, SNX1, EMCN, RTN4, KIF1B, TPD52, ROBO1
